Set: CPC006 RMUGS 6H-perhexiline maleate-10.0
Species: Homo sapiens
Database: Enrichr library LINCS L1000 Chem Pert
Set type: genes differentially expressed after treatment with a drug or compound
Resource: https://clue.io/

Up-regulated or higher (107):
OR10J1 ADAMTS7 NOTCH1 GNAT1 FAIM STUB1 JPT2 CCKBR FAM234B MIS18A TCP10L3 EGFR BBIP1 CLPX ERLIN1 EN1 ATP1A1 ITGB5 COL8A2 CTRB2 CHD7 KIF5C CDK11A RAC2 PTK2B
TRIM13 CDHR1 NR0B2 CCL25 CCPG1 HTATSF1 GRID2 GPR107 DMAC2 CARMIL1 ADAM11 EPOR MTCL1 CDC20 ATXN10 AMDHD2 RASA1 ZWINT CDC27 CHTOP CYP4A11 APEH ARL4D ZNF821 ZNF91
CYB561 MAIP1 AASS TFPI PAN2 CLDN7 CEP97 UBQLN2 SMNDC1 CDK13 CLCN7 BCR ARID5B ATXN7L1 DTL BCAR3 SLC27A3 PHKB CA12 NUP214 H2BC4 CALU ZNF83 FUT7 CACNG5
FER REG1CP RNF167 ZXDC ITGB6 DCAF10 C2CD5 ABL1 FBXL12 CHKB SYK ADH5 GALNS ASRGL1 CAV2 CYTH1 ZWILCH PPP1R17 CAT ARHGAP28 XBP1 EI24 ZXDB CD44 ARHGAP35
ARRB2 ALDH3B1 GCFC2 LAP3 ATP2B3 UBE2C GUF1

Down-regulated or lower (65):
BBS4, AMPH, RETREG2, ULK2, PPIB, ZNHIT3, INF2, GGCX, RBCK1, IL6ST, CS, WIPF2, CEND1, POU3F2, COPB2, ZNF783, IKBKB, ZNF79, DICER1, ITSN1, PVR, ZYX, LHX1, FAM53B, LINC01565,
HSPG2, IKBKE, IL12A, RUVBL1, KIF3B, COCH, IGHM, HSPH1, IFT74, CBLB, ZNHIT2, CD63, IDS, IL11RA, PBX1, EYA2, PEBP1, ZNHIT6, BHMT2, HBB, ZSCAN16, POU4F3, COL4A3, LDHC, ABCF2,
CRH, IFT122, ZSCAN12, IDH3A, P2RY2, AP1S1, ZNF787, KLHL20, ZZEF1, ABCC5, PTPN13, NR2E3, P2RY14, BNIP3, PMEPA1
